Organism: Homo sapiens
Source: Harmonizome dataset LINCS L1000 CMAP CRISPR Knockout Consensus Signatures
Set type: gene perturbation
Association: gene-gene associations by differential expression of gene A following perturbation of gene B
Measurement: gene expression by L1000 assay

Increased expression (250):
GNAS HSPA1A IRS2 TENT5A SPRED2 AUTS2 FIS1 VLDLR PXDN LGALS3BP EIF6 ZFAND5 RRBP1 PGGHG BMP2 COG7 SNAP25 PKD1P1 TGM2 ADCY1 HSPA5 BEX1 STEAP3 MICAL1 NAV2
RET GPRC5A PSMD2 NPIPA1 SFRP1 SRRT PLXND1 ACADVL SLC7A1 NOP56 TRRAP NUCLEOLIN CPSF6 PTCH1 MACF1 PNN SCD5 ECPAS JMJD6 LONP1 CHGB DNAJB2 USP47 AP3D1 POLR3E
PCDH9 NEAT1 SETBP1 CTPS1 GPR107 HNRNPAB C3 DNAJC2 LRIG1 PIP REEP1 ASAP2 IGFBP5 EIF4H NR4A2 LIPG ENTREP1 FAM50A FOXE1 LARP1 PER3 NASP SNRNP70 MYOF CITED1
TNIK AKAP12 SSRP1 FUS SLC39A14 HNRNPA1 PFKP JAK1 PDE8B IRAK1 ATP1A1 INPPL1 COL9A2 ERCC5 GRIA2 NRCAM MYH10 RBM5 NEFH STC2 DGKD FNDC3B DYNC1H1 DTX4 KRT7
SNRNP200 LRP4 TRIP6 EIF4G3 MLXIP NCOR2 TRIM44 PTN HLA-B BAG3 ATP6AP1 TNFRSF10B SYBU MET SLIT2 SETD5 ATF4 ASS1 TACC2 PBX3 SLTM RETREG1 PER1 RBM10 GPC3
XPC PRPF8 RERE NUDC ADAR HNRNPA2B1 NDRG4 YLPM1 XPO7 MCM2 WARS1 SOX11 INSR TG CUL1 IRS1 ZMYND8 CTSZ UPF3A LPP MAN1C1 BHLHE41 SYNE3 EIF5B ABLIM1
CLIP2 FN1 HNRNPU TNS3 TMEM255A EXOC7 SEC14L1 CDA ASCL1 RSRC2 HNRNPD SMC1A LAMB3 RFTN1 PARP12 GYS1 POSTN DDX21 ENO2 TIMP4 LTF LRRFIP1 NXF1 AKR1C2 MAST4
ZFP36 SRSF4 HNRNPM HDLBP PLOD3 SYT17 WDR6 PGD TRAF3 RBM28 KCNJ16 UPF1 SCD DDX42 FASTKD5 CDK5RAP3 FBN2 OLFML2A GALNT2 ABCC3 PDHA1 PIEZO2 PACSIN2 PHF1 ZC3HAV1
NCOR1 LYN NOLC1 SF3B2 KLF9 NCOA6 ZC3H11A ADAM22 CBS MLEC PTGS2 VCP SKIC2 SCUBE2 MLPH MAP4K4 DCLK1 TPP1 NEK9 TGFBI SPOCK2 KIF13B RELB PLAAT3 DDR2
KIF1B CYP1B1 IGSF1 IGF2R DDX17 L1CAM LIMCH1 TFPI2 SLC2A6 OXTR ELAVL4 HSP90AB1 NUDT9 AGAP1 NR5A1 PLAUR CHD4 TADA2A EEF2 HSPH1 CHMP2A NEFM ARPC1B BAG1 RABEP2

Decreased expression (250):
LSM5, EVI2A, DCK, ITGAE, HS2ST1, COMMD8, WASHC4, HOPX, RPA3, RNASE1, TMEM14B, CAPZA2, OSBPL8, TNNT1, LY96, ADIRF, CLEC2B, KRT5, RLIG1, SKIC8, AP3S1, CSTA, ECI2, CPA3, TXNDC9,
S100A2, COXFA4, CXCL14, ITGB3BP, TMEM106B, MAD2L1, JCHAIN, KRT10, EAF2, SFN, ATF1, SAR1B, GSTM3, SLC15A2, DEFB1, PLEKHF2, F2RL1, PRKACB, CD52, TMEM126B, SKP1, ZCCHC10, KRT23, CD69, PLN,
ADH5, DCN, EAPP, COMMD10, NSL1, TSPAN6, DLK1, SELENOF, DMBT1, GNG10, POLE2, H1-2, CGRRF1, CEP15, APOBEC3G, PSMD10, SELENOP, SNRPG, SAMSN1, NXT2, SPON2, DCXR, COPS4, RBM3, LYRM1,
TPRKB, PPP2R3C, TMEM158, THY1, PDCD10, NDUFB5, GGH, SRGN, FASTKD3, MNAT1, MAT2B, C1D, RCN2, NNMT, TFPI, P2RY14, RSL24D1, TOB1, RAPGEF5, ASF1A, TMEM45A, COX7B, SPINK1, NDUFB6, TMEM14A,
ZNHIT3, GCA, PPP1R3C, RNASE6, HBB, FRZB, H2AC6, GTF2H5, MRPL13, PHTF2, NUP37, CNIH1, H2AC25, SEC23A, THAP12, NMU, PFDN4, TMEM50B, NHS, GOLT1B, LYPLA1, SKAP2, TMX1, AMIGO2, ZNF652,
CRYZ, TCEAL9, DMAC2L, PCK1, BPHL, MRPL48, RWDD1, TSNAX, CLIC5, MME, FCGR2B, PRDX3, PLA2G2A, GUSBP3, LSM1, METRN, CNIH4, SCRG1, IFI27, MED28, LRRC40, PPA2, TCEAL1, LYZ, MB,
DEFA5, CASP4, GATM, KLK8, EEF1E1, CKS2, ANKRD46, UXT, SDHAF3, NDUFS4, RPS5, PCSK6, DPM1, LPAR6, CD48, POLB, GSTO1, RPL39L, AKR7A2, GPM6A, ALDOB, TTC33, MCTS1, CYB5R4, SPTSSA,
ZNF226, VBP1, CKS1B, NAT1, WASHC3, HSDL2, DKK1, CYTIP, PSMA6, PDP1, PID1, CLDND1, TMED7, KLRB1, PLGRKT, PEG3, ACYP2, CCNC, LSM2, MED7, TCF21, RTP4, MARCHF1, DNAJC15, SAP30,
RBX1, METTL5, CCNE2, STK17A, TMEM165, HIGD1A, PSMA2, NDUFB3, CEL, LAMTOR3, ATP5MJ, ERI2, CMC2, HMGN4, CETN2, NIPSNAP2, CBX3, AASDHPPT, PLPBP, CRIPT, TMEM38B, SNAI2, CDKN3, MDFIC, S100A14,
H2AC8, TRMT1L, MRS2, ARHGAP29, ADAM9, RIDA, HINT1, TIMM17B, PDGFRA, UBE2N, RUBCNL, ERLIN2, PEX2, SUB1, LYRM4, MOCS2, LMO2, ORC4, ANPEP, FKBP3, GPR65, SST, TSPAN12, SERPINF1, HOXC6

Gene set: BCL7C
B-cell CLL/lymphoma 7C. This gene is identified by the similarity of its product to the N-terminal region of BCL7A protein. The BCL7A protein is encoded by the gene known to be directly involved in a three-way gene translocation in a Burkitt lymphoma cell line. The function of this gene has not yet been determined. Two transcript variants encoding different isoforms have been found for this gene. [provided by RefSeq, Nov 2013] (NCBI Entrez Gene Database, 9274)
Link: https://ncbi.nlm.nih.gov/gene/9274
